Organism: Homo sapiens
Source: Harmonizome dataset Carcinogenome Chemical Perturbation Carcinogenicity Signatures
Set type: small molecule perturbation
Association: gene-small molecule perturbation associations by differential expression of gene following small molecule perturbation
Measurement: gene expression by L1000 assay

Increased expression (34):
HOXA5 HBA1 HBB HMOX1 PLS1 TBX2 AMDHD2 SMAD3 CLNS1A FHL2 PKN1 BAG3 TCEA2 ACAA1 EFHD2 RSF1 WIF1 POLE2 NARS2 TBPL1 NRIP1 TPD52L2 SLC35F2 ADGRE5 DSG2
GNA15 AKAP10 THAP12 CASK HOXA4 MLLT11 CDC7 STX1A KCTD3

Decreased expression (22):
KRT14, CYCS, SLC5A6, CD58, MSMO1, S100A4, HMGCS1, HMGCR, RBM34, FKBP9, RALGDS, GSDME, SLC26A2, NDUFA6, GUK1, NISCH, STUB1, PFN1, GGPS1, PRODH, ADRB2, RGS2

Set: CRCGN017_MCF10A.WT.HP_24H:D07
tretinoin 10.0 um perturbation at 24 h in MCF10A.WT.HP (Carcinogenome)
